Organism: Homo sapiens
Source: Harmonizome dataset LINCS L1000 CMAP Signatures of Differentially Expressed Genes for Small Molecules
Set type: small molecule perturbation
Association: gene-small molecule associations by differential expression of gene following small molecule perturbation
Measurement: gene expression by L1000 assay

Increased expression (120):
NSUN5P1, CD55, TBC1D15, BAG1, WASHC4, JOSD1, SLC6A15, HPGD, PARP6, NT5E, RSRP1, N4BP2L2, HOOK2, GSDMB, TGIF1, CROCCP2, MMD, AMDHD2, BTN3A2, CTSK, SQSTM1, CLC, PILRB, ITPR3, DDIT3,
CAMK2N1, UBR2, CEBPB, ACACB, KDSR, ABCC3, PCK2, CDK19, ARG1, MCOLN1, MARF1, RGCC, PMAIP1, SPRY2, DUSP6, EIF5, HSD17B11, PNKP, KYNU, IRS2, LGALS3, NEAT1, GPNMB, MLPH, ATF4,
VAT1, LAMA3, H2BC8, PSPC1, ZNF292, ANXA1, FABP4, NKG7, DHRS3, CDK5RAP3, GZMA, TRBC1, CCNB1IP1, GADD45B, UPP1, H2AC6, LMO3, PAXBP1, EZH1, ZNF266, ZCCHC8, CSAD, CCNL2, OSBPL1A, ARHGEF2,
HBP1, CHI3L1, NMRK1, BRD8, C5, MAFB, TPBG, TMEM140, GPATCH8, NPC1, MAP2K5, KHDC4, SRSF7, DUSP4, TCN1, MAFF, GDF15, ANKRA2, CHMP4A, PPOX, RIOK3, PLPP2, TPP1, CLEC2B, PAN2,
CDC25B, ABCA1, NSUN5P2, EIF3D, SAT1, H2BC5, NSUN5, CPS1, ELANE, LETMD1, HSD17B2, SLC35E2B, GNLY, HSPBAP1, 1060P11.3, SNHG32, FOXO4, H2AC25, IFRD1, CXADR

Decreased expression (112):
NPR3, PGM1, ICAM1, CALD1, HAPLN1, RSU1, HMGCS1, CETN2, PPM1H, NFKBIA, RRBP1, PLOD2, LOXL1, LEF1, ABAT, DDIT4, EMP2, ADAMTS1, MYCBP, HSPB8, GALNT2, PCOLCE2, SQLE, ABCC6, GNAS,
FERMT2, NOTCH2, BHMT2, KDELR2, EGF, KAZN, PDIA3, SDC2, PTGDS, DHRS2, CD47, CA12, P4HA2, S100A10, IGFBP5, PPP1R3C, AK4, PRDX1, GUCY1A1, SCARB1, EGLN3, CNN1, FOLR1, PI3, INSIG1,
CADM1, CCL2, BNIP3, LAPTM4B, TFRC, MSMO1, SPCS3, PAX8, BAG2, GLIPR1, TNS1, P3H2, ITM2C, TCF4, ME1, PHACTR2, TNFAIP3, PALLD, PCP4, ACKR3, QPRT, CTSZ, CTSC, ENO1, UCHL3,
THBS1, NRCAM, TNC, LOX, DNAJB1, WT1, MATN2, VCAM1, TMED10, GSTM3, SFPQ, ATP1B1, P4HA1, PYCR1, SORD, TMED9, FAM162A, EIF4E, PLA2G2A, PLCB1, TSLIG3A, SLC39A14, DEFB1, MAGED1, LGALS3BP,
RAB1A, TTC39A, IGFBP3, CLIC4, PGK1, ARG2, FKBP14, UXS1, DLC1, KCNH2, TRAPPC3, MGAT2

Gene set: BRD-K68174511_torin-2_HA1E_24_h_3.33_um
